Organism: Homo sapiens
Source: Harmonizome dataset CMAP Signatures of Differentially Expressed Genes for Small Molecules
Set type: small molecule perturbation
Association: gene-small molecule associations by differential expression of gene following small molecule perturbation
Measurement: gene expression by microarray

Increased expression (99):
TRIM31, YIF1B, TAS2R9, SENP7, ZNF205, CYSLTR1, EPYC, TBXA2R, NR2F6, CEBPA, KIT, PDE4B, CAPN9, CPLANE1, HOXB2, PIK3R1, WNT2, PIK3C2G, PAX8, PSG11, RAB11B, LARGE1, CFAP410, GPM6A, DYM,
HSPA6, ICA1, PLA2G6, SAPCD1, SLC12A5, EDA, SND1-IT1, PTGIR, F12, MLLT10, LAX1, NCOA2, FASN, ANKRD1, FOXO4, RARG, MGC2889, PDE4DIP, GREM1, SLC16A6, FAABTP, MTCP1, PNPLA2, MRM1, SCNN1A,
CYP7B1, CPN2, FRMD8, PSG9, RRAGD, THSD7A, AOC2, GULP1, CORO2B, GASK1B, ASPN, ACSBG2, KCNH6, SPHK2, SELENOP, DRP2, FMO3, ASTN2, PTPN21, KYNU, GABRG3, ATP6V0A2, TRIM2, SH2B1, IFNA8,
FSHB, GABRA5, FDPS, PIK3CB, ALOXE3, PDE11A, STS, LLPH, ETV7, PRKG1, RPS4Y1, CFAP43, GUCA1B, JPH3, CYP2C9, PBX2, SNCA, GPR22, ZNF234, NIPAL2, PPP2R1B, IL37, GAST, BRINP2

Decreased expression (96):
- ABCA3 (ATP binding cassette subfamily A member 3)
- ABCB8 (ATP binding cassette subfamily B member 8)
- ABHD17B (abhydrolase domain containing 17B, depalmitoylase)
- ADGRB2 (adhesion G protein-coupled receptor B2)
- AFAP1 (actin filament associated protein 1)
- AGO4 (argonaute RISC component 4)
- ALS2CL (ALS2 C-terminal like)
- AMT (aminomethyltransferase)
- AP4M1 (adaptor related protein complex 4 subunit mu 1)
- BIRC3 (baculoviral IAP repeat containing 3)
- C1orf105 (chromosome 1 open reading frame 105)
- CAPN15 (calpain 15)
- CARD9 (caspase recruitment domain family member 9)
- CISH (cytokine inducible SH2 containing protein)
- COG4 (component of oligomeric golgi complex 4)
- CRYBB2P1 (crystallin beta B2 pseudogene 1)
- CTC1 (CST telomere replication complex component 1)
- DGCR11 (DiGeorge syndrome critical region gene 11)
- DNM3 (dynamin 3)
- DRC8 (dynein regulatory complex subunit 8)
- DZANK1 (double zinc ribbon and ankyrin repeat domains 1)
- EMSY (EMSY transcriptional repressor, BRCA2 interacting)
- ERO1B (endoplasmic reticulum oxidoreductase 1 beta)
- FAT4 (FAT atypical cadherin 4)
- FOXRED2 (FAD dependent oxidoreductase domain containing 2)
- FRMPD1 (FERM and PDZ domain containing 1)
- FUT1 (fucosyltransferase 1 (H blood group))
- GCC1 (GRIP and coiled-coil domain containing 1)
- GLS2 (glutaminase 2)
- GMPR (guanosine monophosphate reductase)
- GPR19 (G protein-coupled receptor 19)
- H1-6 (H1.6 linker histone, cluster member)
- H2AC16 (H2A clustered histone 16)
- H3C11 (H3 clustered histone 11)
- HDAC7 (histone deacetylase 7)
- HIVEP3 (HIVEP zinc finger 3)
- HOXA1 (homeobox A1)
- ICOS (inducible T cell costimulator)
- IFI6 (interferon alpha inducible protein 6)
- IFT140 (intraflagellar transport 140)
- KDM7A (lysine demethylase 7A)
- KDM8 (lysine demethylase 8 (putative))
- KIAA0513 (KIAA0513)
- KRT8P12 (keratin 8 pseudogene 12)
- LINC00597 (long independently transcribed non-coding RNA 597)
- LINS1 (lines homolog 1)
- LRFN3 (leucine rich repeat and fibronectin type III domain containing 3)
- LY6D (lymphocyte antigen 6 family member D)
- MBTPS2 (membrane bound transcription factor peptidase, site 2)
- MGAT4A (alpha-1,3-mannosyl-glycoprotein 4-beta-N-acetylglucosaminyltransferase A)
- MMP2 (matrix metallopeptidase 2)
- MOCS3 (molybdenum cofactor synthesis 3)
- MRNIP (MRN complex interacting protein)
- MRPL41 (mitochondrial ribosomal protein L41)
- MT1M (metallothionein 1M)
- MX1 (MX dynamin like GTPase 1)
- NMRK1 (nicotinamide riboside kinase 1)
- ORC1 (origin recognition complex subunit 1)
- PAIP2B (poly(A) binding protein interacting protein 2B)
- PAK3 (p21 (RAC1) activated kinase 3)
- PCDH12 (protocadherin 12)
- PDK4 (pyruvate dehydrogenase kinase 4)
- PIM2 (Pim-2 proto-oncogene, serine/threonine kinase)
- PLAC8 (placenta associated 8)
- PLD2 (phospholipase D2)
- PODXL2 (podocalyxin like 2)
- PPP4R3B (protein phosphatase 4 regulatory subunit 3B)
- PRM2 (protamine 2)
- PSORS1C1 (psoriasis susceptibility 1 candidate 1)
- RAB11FIP1 (RAB11 family interacting protein 1)
- RAB33B (RAB33B, member RAS oncogene family)
- RASA2 (RAS p21 protein activator 2)
- RUSC2 (RUN and SH3 domain containing 2)
- SCAI (suppressor of cancer cell invasion)
- SCG5 (secretogranin V)
- SERTAD3 (SERTA domain containing 3)
- SH2D4A (SH2 domain containing 4A)
- SLC35F6 (solute carrier family 35 member F6)
- SLC6A20 (solute carrier family 6 member 20)
- SOX30 (SRY-box transcription factor 30)
- SRD5A3 (steroid 5 alpha-reductase 3)
- STAB2 (stabilin 2)
- SYNGR3 (synaptogyrin 3)
- TGFB3 (transforming growth factor beta 3)
- TMEM121 (transmembrane protein 121)
- TRAPPC2 (trafficking protein particle complex subunit 2)
- TTLL7 (tubulin tyrosine ligase like 7)
- USB1 (U6 snRNA biogenesis phosphodiesterase 1)
- USP19 (ubiquitin specific peptidase 19)
- VPS33A (VPS33A core subunit of CORVET and HOPS complexes)
- YY2 (YY2 transcription factor)
- ZDHHC11 (zDHHC palmitoyltransferase 11)
- ZNF254 (zinc finger protein 254)
- ZNF711 (ZFX family zinc finger ZNF711)
- ZNF747 (zinc finger protein 747)
- ZSCAN2 (zinc finger and SCAN domain containing 2)

Gene list: kanamycin-4625
